Organism: Rattus norvegicus
Source: Enrichr library DrugMatrix
Set type: genes differentially expressed in rat or human cells and tissues after a compound
Resource: https://ntp.niehs.nih.gov/drugmatrix/

Up-regulated or higher (282):
Chordc1, Hnrnpf, Grn, Dstn, Cma1, Cd74, Kbtbd2, Vim, Ewsr1, Ctsz, Dnajc3, Khk, Acyp1, Pdlim1, Chst12, Jagn1, Rhbdd3, Hmgb1, Plac8, Copa, Fcmr, Gabarap, Ifngr1, Bmi1, Tsc22d1,
Prg2, Prdx1, Tacc3, Mdh2, Hikeshi, Gstp1, Eif4a1, Ctbp1, Rnf130, Rps19, Fabp4, Dek, Hspa5, C3, Ptprc, Ciao2a, Lcp1, Rpl32, Npy, LOC682398, Fam111a, Rheb, Papolb, Rps17, Lamp2,
Arl6ip5, Snx2, Rasa3, Gja1, Il16, Ldha, Pms2, Serp1, Pnp, Fgl2, Eif2s1, Kcna2, Lgalsl, Sdcbp, Chd4, Cdc25b, Tnni2, Pecr, Fbl, Tln1, Rpl6, Flna, Irf7, Glul, Srsf5,
Fermt3, Aif1, Vcam1, Iapp, Sh3bgrl3, Tcp1, Slc25a3, Sike1, Septin9, P2rx1, Prelid1, Pla1a, Rps15, Adss2, Cox5a, Nap1l1, Sgf29, Hnrnpa1, Nkg7, Degs1, Ppp1cc, Fcna, Smpdl3a, Tagln2, Acta1,
Ppif, Selenof, Alox15, Myh9, Cycs, RT1-DMb, Atp5f1c, Tmed2, Nedd4, Cbln2, Canx, Rps7-ps20, Mif, Alox5ap, Cbll1, Rbpms2, RT1-Da, Septin5, Cd48, Rpl29, Cotl1, Cxcl12, Plbd1, Asb8, Rps5,
Nudt4, Ptpn18, Etnk1, Rpl10a, Glod5, Csrp1, C1qb, Rpl39, Capg, Cs, Cdh1, Ypel3, Lyz2, Popdc2, Eef1g, Lilrb4, Fam120a, Arhgef3, Ttn, Cd63, LOC498277, Minpp1, Nfe2, Samm50, Ndufb10,
Diaph1, Eif5, P4hb, Bcap31, C17h6orf62-ps1, Rad23b, C1qa, Dynll1, Rbm39, Fhl1, Ccdc47, Eef1b2, Rab27a, Emc6, Cox7b, Jchain, Ipo7, Dhrs1, Psma2, Rpl10, Ctla2a, Lcp2, Pgam1, Mapkapk5, Hprt1,
Zfp638, Lgals3bp, Ppp1r21, Mrps35, Tacr1, Mrfap1, Prr14, Selenop, Tent4b, Vdac3, Clec4a3, Sparc, Smim8, Anxa2, Rb1, Septin2, Rpsa, Blzf1, Vwf, Myl11, Rasgrp2, Msrb1, Eif3g, Npm1, Rps11,
Tpm2, Rps3a, Wdr1, Uqcrh, Atp5mc1, Srsf11, Ywhag, Hmgn1, Nop10, Lypla2, Rnaset2, Plpp6, F5, Arid5a, Srgn, Lsm12, Ctss, Lbr, Manf, Alas2, Skap2, Pdcd6ip, Pttg1ip, Gdi2, Ptpn11,
Coxfa4l3, Atp5po, Wbp2, Adora3, Sod1, Zfp36l2, C1qc, Rpl12, Glrx3, Fth1, H2az2, Atp5f1a, Gp5, Ldhal1, Ndufb8, Uqcrc2, Lamp1, Atp5mf, Gpnmb, Etfb, Pcbp1, Pts, Lgals3, Psmb4, Rpl35a,
Pilrb2l2, Gspt1, Ybx1, Hmbs, Sdf4, Tgoln2, Unc93b1, Prr13, Fmc1, Rpl23, Ccl6, Rexo2, Arhgap18, Arpc1b, Cd36, Shmt2, Nipsnap3a, Pcolce, Ggh, Ran, RGD1561181, Atp5pb, Itm2c, Ehd1, Spcs3,
Hmgb2, Ctsh, Limd2, Smad5, Rack1, Tpm4, Hspa8

Down-regulated or lower (318):
Ivd, Cinp, Cep85, Stradb, Bcas2, Anp32e, Slu7, Rmnd5a, Ube2l6, Eif4ebp1, Fbh1, Tmem256, Kel, Stmp1, Rrm1, Dusp2, Ciapin1, Tcp11l2, Gapvd1, Mpp1, Hmga2, Ccna2, Carhsp1, Creg1, Kat2b,
Atosb, Ubqln4, Fech, Arf5, Usp32, Btg2, Tmem14c, Med25, Cib1, Ndufa5, Usp5, Gypc, Mpst, Snx3, Babam2, Mob2, Txn1, Ing4, Slc7a5, Hnrnpm, Inka1, Abtb2, Rnf10, Ube2f, Plcl2,
Cdc42, Ccni, Kmt5a, Mmp9, Mybl2, Pgrmc2, Pik3cd, Nxt1, Txnip, Csde1, Phf2, Hipk1, Cyp51, Cirsr, Polr2g, Tmcc2, Memo1, Usp7, Polr1h, Pdia3, Sf3b2, Ybx3, Mta2, Zfand6, Rps8,
Glcci1, Tspan3, Larp4b, Ca2, Gars1, Clk3, Kansl2, Akap4, Haus4, Triobp, Dnajc9, Cenpt, Espl1, Tpt1, Cdv3l1, Jade1, Tubb5, Hmgn3, Grk2, Cdk11bl1, Ube2g2, Ip6k1, Tmem50a, Cnot8, Eps8,
Anxa1, Cggbp1, Ppp1r9b, Zup1, Sert1, Atg101, Racgap1, Serbp1, Ap1s2, Hnrnpk, Prph, Bnip3l, Taldo1, Rassf5, Lsp1, Tyrobp, Pola2, Ints13, Tjap1, Urah, Eapp, Vipr1, Slc12a9, Kcnn4, Gtpbp2,
Clp1, Hip1r, Kif15, Pbx3, Pklr, Gata1, Gpcpd1, Baz1b, Atp6v0b, Cyb5a, Cdk1, Cdkn2c, Rsad2, Atp5mc3, Cd37, Gclm, Nploc4, Cavin2, Pias1, Fbxo7, Ndufa3, Ap2m1, Nme1, Rnf19a, Pan3,
Ubl3, Tdp1, Fn3k, Mtarc2, Fam76a, Dusp11, Pip4k2a, Tmem263, Inpp5a, Cdr2, Abtb1, Urod, Hp, Commd6, Stt3b, Mrpl28, Mkrn1, Guk1, Ncdn, Nid2, C5h1orf210, Maf1, Gadd45a, Rps20, Atp6ap2,
Nedd4l, Hbs1l, Cdc45, Pigl, Pnrc1, Ube2r2, Tprg1l, Sertad2, Gda, Tfrc, Pphln1, Ceacam1, Tomm22, G3bp2, Cbx5, H1f0, Zmat2, Macroh2a1, Myof, Fmnl3, Bst1, Numa1, Nup93, LOC685548, Mgst1,
Prc1, Casp1, Ddx54, Vps72, Stmn1, Pip5k1b, Prdx2, Itpa, Tmem131l, Bpgm, Xpo7, Stk38, Sugp2, Kifc1, Tuba1b, Fbxo9, Top1, Tmpo, Rfx1, Kgd4, Bloc1s2, Emb, Mrps12, Lsm14a, Ebf1,
Rps6, Ccdc59, Abcb10, Gins1, Slc30a9, Msl2, Adrb2, Tubb4b, Arl5c, Clk4, Mki67, Ifrd2, Cxxc5, Cpeb4, Ndufb11, Bri3, Uba2, Mknk1, Ndel1, Dhrs11, Fam174a, Cd53, B3GNT1, Cnppd1, Zfx,
Ptpa, Pkib, Rps10, Hdac1, Atp2b1, Ppp3ca, Churc1, Cnot10, Lyl1, Fancd2, Ube2b, Sub1, Calm3, Alad, Lcn2, Acsl3, Camk2g, Gle1, LOC120102456, Fem1b, Ppp2r5c, Gnb1, Ptprj, Ifrd1, Tsc22d4,
Mbd3, Nup210, Sart3, Hp1bp3, Lig4, Rec114, Dennd5a, Incenp, Hopx, Cdipt, Rnps1, Ucp2, Eif3h, Arf4, Tor1aip1, Ptpn6, LOC366772, Kmt2b, S100a4, Cyb561a3, Cdca8, Mthfd2, Eif2s3, HIST1H4B, Ckap5,
Rock2, Mier1, Dalrd3, Mmp14, Abcb6, Ptpn7, Fam98a, Plrg1, Furin, Eef2, Lmo4, Chchd3, Osgep, RGD1564906, Laptm4b, Tmod1, Psme4, Ibsp

Gene set: DActinomycin-0.06 mg/kg in Saline-Rat-Bone marrow-3d
